timolol
Homo sapiens, DSigDB

Evidence: expression signature from Connectivity Map microarrays

Up in PC3 cells (3):
B3GNT2, EML4, TBL1XR1
